Organism: Mus musculus
Source: Enrichr library RNAseq Automatic GEO Signatures Mouse
Set type: genes differentially expressed between conditions of a GEO RNA-seq study

Up-regulated or higher (250):
Mindy2, Rnf123, Fkrp, Mylk, Raet1e, Mdp1, Cyb561, L3mbtl3, Arhgap35, Ddit4, Prkg2, Exoc4, Hddc2, Ano3, Pkn3, Lpin1, Nsmce3, Hes6, Slc25a5, Trp53inp1, Akr1b10, Pgpep1, Shf, Nacc2, Glrx3,
Rnh1, Grip2, Sorl1, Ldlr, Fbxo17, Sgsm2, Hsd3b7, Spsb2, Stat6, Ccn3, Avpi1, Cx3cl1, Cog5, Pax9, Rnpepl1, Herc2, Pgghg, Igf2r, Mpc1, Ddias, Mctp2, Ttc7, F8a, Mafk, Qsox2,
Glipr1, Ccng1, Myo7a, Fxyd3, Psrc1, Lmf1, Lrp1, Zfp36, Tacc2, Rab27b, Dcun1d3, Ssr4, Cask, Slc23a2, Gadl1, Slc25a1, Mxd1, Tmem43, Slc22a15, Slc5a3, Mlph, Cgref1, Lats1, Adgrl3, Tmt1a,
Tbc1d8b, Rps19, Acvr1b, Ugt1a6a, Acox3, Sdc1, Dagla, Nop53, Endod1, 2310011J03Rik, Zmat3, Stard5, Nat2, Slc26a2, Hr, Lars2, Slc19a2, Kdelr1, Taldo1, Msx1, Tnfrsf1a, Tnfrsf10b, Mrps6, Ripk4, Eif3f,
Iqgap1, Fcgbpl1, Trpm4, Ptp4a3, Gclc, Bbc3, Serpinb8, Cpped1, Prmt2ip, Nampt, Nipal3, Plxnb2, Eda2r, Ahnak2, Atp2b1, Kif21a, Tmem168, Trim11, Nherf1, Use1, Igfbp5, Os9, Fam174a, Rps3, Commd3,
BC017158, Rnpep, Bmi1, BC023829, Gna11, Slc12a7, Gde1, Emp1, Tbc1d8, Zfp637, Gtse1, Mgst3, Spr, Itpr3, Irf2bpl, Pcsk6, Zfp182, Id1, Bax, Card6, Vill, Ermard, Eva1c, Cdc42bpg, Rnf169,
Slc2a9, Aen, Ocrl, Ppm1h, Pmm1, Cdx2, Ephx1, Snrk, Ptpn5, Rpl22l1, Slc66a3, Esrra, Inka2, Lrrc28, Fam3c, Kcnn4, Tmem19, Coq8b, Dock6, Gcnt2, Stap2, Clcn4, Cd151, GM15662, Rab21,
Mkx, Plec, Hyal1, Mdm4, Il22ra1, Rps27l, Susd6, Cbx4, Ugt1a6b, Mpp1, Tob1, Cd9, Irf3, Trp53, Utp14b, Btg2, Rufy1, Tmbim1, Abcd4, Bnip1, Sesn2, Ei24, Ugt2b35, Slc25a10, Tmem63a,
Bag5, Pcyt2, Mdm2, Sulf2, Sgk3, Sgpp1, Acsl3, Kctd15, Lpin2, Dcxr, Polk, Rpl18, Ercc5, Acer3, Chmp2a, Irak2, Scyl3, Cdkn1a, Clrn1, Myzap, Irx3, Setbp1, Perp, Junb, Ank,
Klhl26, Furin, Fat1, Inf2, Rtkn, Far1, Fbxw9, Anxa8, Ccdc97, Echdc1, Cd14, Tle5, Ltbr, Phlda3, Rxylt1, Nt5c, Lgr4, Eya2, Whamm, Ntn4, Ano1, Tax1bp1, Pidd1, Nudt14, Dglucy

Down-regulated or lower (250):
A930004D18Rik, Abtb2, Adamts5, Adgrg2, AI464131, Aldh1l2, Aldh7a1, Amotl1, Anapc7, Anp32a, Anxa5, Apoe, Atxn1, Atxn7l2, B4galt2, Bach2, Banp, Bcl2l11, Bcl9, Bmp6, C1qa, C1qb, C1qc, Cavin3, Cbr1,
Ccdc166, Ccl2, Ccn1, Ccnb2, Cd34, Cdkl1, Cdkn2a, Celf2, Cep112, Cep192, Cfdp1, Chd7, Ckap5, Cks1b, Clip3, Cmtm3, Cnn1, Cnn2, Col14a1, Col4a5, Col4a6, Commd9, Cp, Creb5, Creld1,
Ctsl, Ctss, Cttnbp2nl, Cul9, Ddah2, Ddx52, Dennd2b, Dkk3, Dlg3, Dlgap5, Dnajb4, Dnajc11, Dnttip2, Dsc2, Edn1, Efemp1, Enpp5, Exo5, Fabp3, Fam111a, Fam53c, Fbxw8, Fchsd1, Fgfr3, Fggy,
Fhod3, Filip1l, Fkbp11, Fndc4, Fscn1, Fxr1, Galnt2, Gcsh, Gem, Gk5, Gm14288, Gm20716, Gm2a, Gnl2, Gon4l, Gstm4, Gtf2h3, Hexa, Hspb1, Igf1, Igf2, Igf2bp3, Iglon5, Ikzf2, Il1r1,
Ilf2, Inip, Irf1, Irgm2, Isg20l2, Kpna4, Lancl3, Laptm5, Ldhb, Lgmn, Lmo4, Loxl1, Loxl2, Lpl, Lrp2, Lrrc40, Lyz2, Map1lc3a, Mapkapk2, Marcksl1, Mcam, Mdn1, Mettl14, Mettl16, Mex3a,
Mga, Mgme1, Mical1, Mlh3, Mnd1, Morn4, Mpeg1, Ms4a4d, Mto1, Mtrnr2l7, Mtrr, Mttp, Mtx1, Mxra7, Myo1b, Ndst1, Neil2, Nfya, Nid1, Nkain1, Nmnat1, Nmt2, Nnmt, Nog, Nol6,
Nox4, Nradd, Nras, Nup160, Ociad2, Oip5, P3h2, Paip2, Pak3, Pakap, Pcid2, Pdpn, Phf13, Phf20, Phldb1, Pitrm1, Pkdcc, Pkia, Pkp4, Plau, Plcd1, Plcg1, Pmf1, Pogz, Ppm1l,
Ppp1r12b, Prdm2, Prelid2, Prkar1b, Prpf3, Prr5l, Psma7, Ptbp2, Tns1, Rab30, Rab39b, Rab3gap2, Rbis, Rbm12b1, Rhobtb3, Rnf144a, Rnf213, Rpp25, Rprd1a, Sall2, Scai, Scly, Scn5a, Sec62, Sestd1,
Sf3a3, Sfrp4, Sirpa, Ska2, Skp2, Slc25a23, Slc35f2, Slc38a1, Smg5, Snrnp200, Snx18, Snx32, Srl, Ssx2ip, Stard13, Stmn4, Stoml2, Suv39h2, Syt11, Tchh, Timm29, Tlr5, Tmem131l, Tmem201, Tmem39b,
Tns3, Tpm2, Trim59, Trip6, Ttyh3, Twist1, Ubap1, Ubtd2, Uchl1, Uck1, Unc119b, Unc93b1, Urm1, Usp54, Vma12, Vps11, Wdr3, Wdr77, Wnt5b, Zbtb40, Zfp334, Zfp512b, Zfp783, Zfp941, Zzz3

Gene set: Mll3 Ink4A Arf Locus GSE85049 1
Study: GSE85049
